# Nucleotide Excision Repair Step 3: DNA Damage Verification And Incision CHDI110

Organism: Mus musculus
Source: Enrichr library HDSigDB Mouse 2021
Set type: gene signatures collected for Huntington's disease research
Resource: https://www.hdinhd.org/

Genes (17):
- Cdkn1a (cyclin dependent kinase inhibitor 1A)
- Cep164 (centrosomal protein 164)
- Ercc1 (excision repair cross-complementing rodent repair deficiency, complementation group 1)
- Ercc4 (excision repair cross-complementing rodent repair deficiency, complementation group 4)
- Ercc5 (excision repair cross-complementing rodent repair deficiency, complementation group 5)
- Ercc6 (excision repair cross-complementing rodent repair deficiency, complementation group 6)
- Parp1 (poly (ADP-ribose) polymerase family, member 1)
- Pcna (proliferating cell nuclear antigen)
- Rfc1 (replication factor C (activator 1) 1)
- Rfc2 (replication factor C (activator 1) 2)
- Rfc3 (replication factor C (activator 1) 3)
- Rfc4 (replication factor C (activator 1) 4)
- Rfc5 (replication factor C (activator 1) 5)
- Rpa1 (replication protein A1)
- Rpa2 (replication protein A2)
- Sirt1 (sirtuin 1)
- Xpa (xeroderma pigmentosum, complementation group A)
